CEACAM20
Homo sapiens, Harmonizome dataset LINCS L1000 CMAP CRISPR Knockout Consensus Signatures

Link: https://ncbi.nlm.nih.gov/gene/125931
Set type: gene perturbation
Association: gene-gene associations by differential expression of gene A following perturbation of gene B
Measurement: gene expression by L1000 assay

Increased expression (250):
IFI27 DNAJA3 IFI6 CXCL14 HOPX IFIT1 ISG15 IFI44L RSAD2 AQP1 SPARCL1 CD36 IFI44 IFIT3 F2RL1 CD93 LMO2 XPO7 CXCL10 OAS1 OAS3 HERC5 TFPI FABP4 BST2
SPINK2 OAS2 PCK1 RGS5 GJA1 LSM5 IFITM1 SP110 LAPTM4B LMO3 IFIT5 MTUS1 S100A7 MX2 HMGCS1 MT2A CLEC2B MYH10 NUDT9 ANOS1 HEY1 PSMD10 MX1 HERC6 HAL
RAPGEF5 DSG1 FRZB RPA3 PSMA7 PRDX4 PIGP MT1E KRT1 TRIM22 RIGI SPRR1B LIMS1 MT1HL1 OASL NDUFAB1 MALL GSTM3 FN1 ADGRG6 MYO1C PDGFD ADIRF FABP5 LRRC17
TMEM50B SCRG1 KRT14 MT1H TYRP1 MT1G UQCRC2 NEDD9 F2R GNAI1 FCN3 LGALS3BP CALML5 SELE MRPL18 CLU PSMA3 TAF9B ISG20 CADM1 MCUR1 STOM PPA1 DYNLT1 POLR3K
TRIM14 LYPLA1 RDX GNAS CYB5A TIMM8B ENPP1 CSE1L EDN3 EIF2S3 NAB1 ERGIC2 ID3 VWF CNIH4 ABLIM1 SPRR1A ITPRID2 RFTN1 PIP IVL CYTL1 CEL REEP5 DMAC2L
AREG ACTR10 LAMP3 AKR1B10 ACKR3 COMMD10 COX7B PNO1 IRF7 JPT1 SKAP2 IGF2BP3 LANCL1 DDX60 CPE CDH5 SNRPG MPZL2 NDUFB3 ADH5 NFIB MRPS33 PLPBP GPRC5A SEC14L1
PIN4 IL18 LAGE3 ADGRF5 NDUFS4 IFIT2 MSMO1 APOLD1 NARS2 DKK1 MOCS2 TMEM230 FSTL1 SLPI HMBOX1 SKP1 MT1F MCL1 RPP40 GBP1 THBS2 C1QA LAMTOR3 MRPL39 MAP7
XRCC5 TNFSF10 NSG1 ENSA ATP9A CD52 C7 CARHSP1 PEX3 HSP90AA1 RCN2 GNG11 DYNLL1 ERG SERPINB5 MMD THBD AOC3 PSMA5 METTL9 HBB KRT23 DCTPP1 AP2B1 CXCR4
NNMT GSTO1 MAOB PRDX1 SFTPC RANBP9 IFIH1 CAVIN2 HCCS ULK2 GIMAP4 SLC25A15 MANF TFAP2C SLCO3A1 CXCL11 ATG3 ERLIN2 SPRR2B GTF2H5 TMEM204 DNAJA1 CTTN APOO IL6ST
MCAM PCLAF UCHL3 LCP1 HSPB1 CYBRD1 FABP1 PLSCR1 PLA2G2A RBBP4 NDUFB1 KLK5 XAF1 C1QB MIR22HG PEX2 PLK1 GTF2H2B IFI35 TSPAN7 SET ICAM2 LAMA3 MED28 ASH2L

Decreased expression (249):
KRT19, CYP1B1, LYN, LTF, CXCL1, SORBS2, TCN1, TMEM158, TFF1, TGFBI, QPCT, CHI3L1, ACADVL, MMP7, GABRP, TGFA, SSBP2, OLFM4, TIMM22, PDE4DIP, YBX3, TRIB2, LGR5, IPO13, LCN2,
POU2AF1, STK26, CXCL5, TPD52L1, DEPTOR, HLA-DQA1, FHOD3, ZIC1, GRIA2, BLNK, ALOX5, ZBTB18, PRUNE2, BTG1, ANPEP, CHST2, VEGFA, MBTPS1, ALDH2, MEIS2, PRKCA, ADO, CTSZ, XYLT1, BHLHE41,
GNA11, WNT5B, PKM, GPR183, REG1A, RTN2, PLOD2, RASGRP1, RUBCNL, TXLNA, NT5DC2, ARHGAP22, MAMLD1, DACH1, CEMIP, FIS1, CXCL3, STC1, CALB1, PLCL2, PDLIM4, BIN1, TGM2, PDGFRA, MICALL2,
IRF4, CUX1, NBL1, LEF1, TPSAB1, COQ8A, AGR2, POSTN, ASNS, MAP2K2, P3H2, IGFBP2, RIMS3, BMP4, SPATA20, PPM1H, NELL2, CNR1, CHAC1, AZGP1, CCL4, DMPK, TLK2, CAPN1, AP2M1,
APBA2, MUC1, PCDH9, PSMD3, PRKCSH, SNRNP70, WNT5A, MCTP1, HLA-DPA1, SNCA, TPCN1, NID2, REPIN1, SELENBP1, EYA2, CLIP3, ARID1A, TMPRSS2, MSMB, CRYM, PLCB1, SHOX2, ARHGAP33, PRKCB, DDX3Y,
PNKP, BTF3P11, SLC4A4, FAM117A, STX4, VAMP1, LSS, TSPO, CLIP2, SLC7A8, ZSWIM8, TRPM4, NEO1, HAS2, SPRY2, WFDC2, INHBA, C2CD2, RAMP1, PIK3CA, NAPA, PTN, CAPNS1, CBX6, RNF167,
H1-0, MMP12, APMAP, UCP2, PENK, ADGRE5, VAV3, MED22, NPC2, TTN, TBC1D16, PDE4A, BSCL2, BIK, RHOBTB3, FADS3, G0S2, BASP1, AUTS2, GSDMB, ACTA1, GOLM1, SLC38A1, DGKZ, CD44,
EYA1, CPSF4, HIP1R, CKAP4, PKN1, INPP5A, PAN2, PLAAT1, GPR88, SND1, AMT, LHFPL2, MLF2, NDRG1, PTPRE, PFKM, NTS, MDK, STEAP3, GADD45A, PLA2G7, FZD2, SYNE1, DBF4, TNC,
NPTN, STK38, KDELR1, TRIM28, FLNA, ATP13A3, MAD1L1, NCAM1, LOXL1, HEPH, SLC4A2, PAK4, NISCH, MAPKBP1, PXN, OSR2, PDZK1IP1, IL10RA, CREB3L1, CXCL8, SRGAP3, GLG1, ACSL1, RTN3, FAM171A1,
CUL9, COL16A1, TOB1, ACTC1, DDAH1, CYBA, CRABP2, SPOCK1, MLXIP, JUNB, CTBP2, UBE2S, CLEC11A, TMEM120B, MZB1, RTN1, TRIP6, CRISP3, KIAA0513, PLXNB2, BRD4, AK1, LSR, GALNT3
